Organism: Mus musculus (genes given as human orthologs)
Source: ChEA3 benchmark signatures
Content: genes that go down after a single transcription factor is knocked out, knocked down or overexpressed (GEO study)

Genes (229):
KLRG1, AP1S3, YWHAE, DDIT4, PTGES3, CALR, ATP5F1A, CCT5, ARL1, NPM1, P4HB, RAN, PAH, RPL3, CTPS1, ARL6IP1, FAT1, RARS1, ARMCX2, FLNB, TRIM25, KRT20, IFIH1, MAP1LC3A, TAC1,
HMGN1, LAPTM4A, CKMT1A, CFL1, ODC1, SPP1, SAMD9L, CRH, PRRG3, S100A9, NME1, GJA1, CCT2, YBX3, TAF13, RPL6, SPTSSA, CALML4, PEBP1, MKI67, HSP90AA1, CCT6A, CCT7, CALM2, CXCL1,
GBP3, LAPTM4B, NEFL, FBL, IFITM3, PAICS, TIMM23, CLCA2, LORICRIN, DHX15, MUC15, PARP14, CMAS, REG3G, RRS1, TUBA1A, CILP, PABPC1, PRG4, HMGB3, GPX1, LY86, BHLHE22, MACROH2A1, HNRNPAB,
RPS17, HSP90B1, CD24, TUBB2B, LDHA, RPS27A, MANF, SPRR2D, PCP4, UPF3B, EPCAM, RACK1, PROCR, NTS, HSPE1, SAA3P, PSMB5, TFF3, JCHAIN, IFIT3, HSP90AB1, RSAD2, ATP5F1B, NDRG4, AHSP,
RPL9, KCTD12, IL5, HSPA8, PSMB4, TDG, IFI27, CSF1R, TCP1, PAPSS1, SLC25A3, MRFAP1, CXCL9, YWHAQ, EEF1A1, NREP, MORF4L2, CTSL, CCND2, PTMA, MELK, IDI1, TMEM45A, SUMO1, CLU,
PSMD14, AIPL1, NONO, SLC25A4, BEX1, PPP1CC, CST3, FTH1, H2AZ1, PPA1, ACAT1, REG4, PARP12, CXCL13, GSTM3, RPL5, CYB561, RPL7A, VCP, TPM4, RPL4, RHEB, SET, SELENOP, PMAIP1,
SLC40A1, H19, SSR3, EEF1G, RPS6, TGFBI, RPS19, CD81, S100A8, TUBA1B, CGA, HSPA5, RPL10A, ACTB, CCL22, ATP5MC3, PRDX1, CBFB, GLUL, NR2F6, SLC25A5, MPEG1, ARPC2, ATP5PF, CD40,
PCNA, KRT10, RPS2, RPS3, MDH2, ANXA1, PPIA, IFI44, PDIA6, CXCL2, OAZ1, PSME2, RPL13A, TBXT, SAA1, PSMA3, KRT6B, PSMD6, BPIFA1, VNN1, BIRC2, EIF4A2, METTL9, SGK1, EIF5A,
NDUFS3, APEX1, UQCRC2, CCNB1IP1, ARHGAP11A, IAPP, ADAMDEC1, AKR1A1, PLAC8, GTF2B, HSPA1B, HSPD1, VWA5A, CYC1, SLC35B1, PRPF19, SPRR2F, SNORD47, DSTN, HNRNPA0, ANXA5, CSN1S2AP, RPS11, NME2, STMN1,
SERPINE2, GNG10, CKS2, IVNS1ABP

Experiment: AIRE MUT MOUSE GSE12073 CREEDSID GENE 1172 DOWN
